Organism: Homo sapiens
Source: Enrichr library LINCS L1000 Chem Pert
Set type: genes differentially expressed after treatment with a drug or compound
Resource: https://clue.io/

Up-regulated or higher (27):
- ADD3 (adducin 3)
- ADH5 (alcohol dehydrogenase 5 (class III), chi polypeptide)
- AHR (aryl hydrocarbon receptor)
- ANAPC5 (anaphase promoting complex subunit 5)
- AURKA (aurora kinase A)
- BBX (BBX high mobility group box domain containing)
- CACYBP (calcyclin binding protein)
- CCNL2 (cyclin L2)
- CDK6 (cyclin dependent kinase 6)
- CLPX (caseinolytic mitochondrial matrix peptidase chaperone subunit X)
- DIPK2B (divergent protein kinase domain 2B)
- DLGAP1 (DLG associated protein 1)
- DSP (desmoplakin)
- ELK1 (ETS transcription factor ELK1)
- ELK4 (ETS transcription factor ELK4)
- FEV (FEV transcription factor, ETS family member)
- GPRASP3 (G protein-coupled receptor associated sorting protein family member 3)
- ITM2B (integral membrane protein 2B)
- KIF18B (kinesin family member 18B)
- NR2C2 (nuclear receptor subfamily 2 group C member 2)
- NR2E1 (nuclear receptor subfamily 2 group E member 1)
- NTRK2 (neurotrophic receptor tyrosine kinase 2)
- PLP2 (proteolipid protein 2)
- PPIG (peptidylprolyl isomerase G)
- PPP2R5A (protein phosphatase 2 regulatory subunit B'alpha)
- TFDP1 (transcription factor Dp-1)
- ZNF91 (zinc finger protein 91)

Down-regulated or lower (34):
- NOP14-AS1 (NOP14 antisense RNA 1)
- CXCL2 (C-X-C motif chemokine ligand 2)
- ABCC8 (ATP binding cassette subfamily C member 8)
- TBC1D1 (TBC1 domain family member 1)
- ABCC6 (ATP binding cassette subfamily C member 6)
- APOE (apolipoprotein E)
- PTPN21 (protein tyrosine phosphatase non-receptor type 21)
- PKLR (pyruvate kinase L/R)
- CA4 (carbonic anhydrase 4)
- IPO7 (importin 7)
- STX4 (syntaxin 4)
- MIA2 (MIA SH3 domain ER export factor 2)
- CXCR4 (C-X-C motif chemokine receptor 4)
- PNLIPRP2 (pancreatic lipase related protein 2 (gene/pseudogene))
- DTX2 (deltex E3 ubiquitin ligase 2)
- FAM234B (family with sequence similarity 234 member B)
- CEP68 (centrosomal protein 68)
- CCDC91 (coiled-coil domain containing 91)
- GJB3 (gap junction protein beta 3)
- WASHC3 (WASH complex subunit 3)
- INTS9 (integrator complex subunit 9)
- NCR1 (natural cytotoxicity triggering receptor 1)
- TRAM2 (translocation associated membrane protein 2)
- CYLD (CYLD lysine 63 deubiquitinase)
- OR10J1 (olfactory receptor family 10 subfamily J member 1)
- ABR (ABR activator of RhoGEF and GTPase)
- CALHM2 (calcium homeostasis modulator family member 2)
- KLF9 (KLF transcription factor 9)
- TANC2 (tetratricopeptide repeat, ankyrin repeat and coiled-coil containing 2)
- ELSPBP1 (epididymal sperm binding protein 1)
- CARMIL1 (capping protein regulator and myosin 1 linker 1)
- DPF2 (double PHD fingers 2)
- POLR2I (RNA polymerase II subunit I)
- HDAC6 (histone deacetylase 6)

Set: CPC006 HEPG2 6H-BRD-K90999434-10.0
